# CPC006 RMUGS 6H-tw 37-10.0

Organism: Homo sapiens
Source: Enrichr library LINCS L1000 Chem Pert
Set type: genes differentially expressed after treatment with a drug or compound
Resource: https://clue.io/

Up-regulated or higher (73):
- AASS (aminoadipate-semialdehyde synthase)
- ABCA4 (ATP binding cassette subfamily A member 4)
- ACOX1 (acyl-CoA oxidase 1)
- ACSBG1 (acyl-CoA synthetase bubblegum family member 1)
- ACVR1 (activin A receptor type 1)
- ACYP2 (acylphosphatase 2)
- ADH5 (alcohol dehydrogenase 5 (class III), chi polypeptide)
- AP3D1 (adaptor related protein complex 3 subunit delta 1)
- APC2 (APC regulator of Wnt signaling pathway 2)
- APOOL (apolipoprotein O like)
- ASGR2 (asialoglycoprotein receptor 2)
- ASS1 (argininosuccinate synthase 1)
- ATOX1 (antioxidant 1 copper chaperone)
- AURKA (aurora kinase A)
- BBX (BBX high mobility group box domain containing)
- BIRC2 (baculoviral IAP repeat containing 2)
- BORA (BORA aurora kinase A activator)
- BRAP (BRCA1 associated protein)
- BTBD3 (BTB domain containing 3)
- CA14 (carbonic anhydrase 14)
- CACNA1C (calcium voltage-gated channel subunit alpha1 C)
- CAT (catalase)
- CCDC81 (coiled-coil domain containing 81)
- CCDC93 (CCC complex scaffolding subunit CCDC93)
- CD300A (CD300a molecule)
- CD84 (CD84 molecule)
- CDC14A (cell division cycle 14A)
- CDK5R1 (cyclin dependent kinase 5 regulatory subunit 1)
- CKB (creatine kinase B)
- CLDN7 (claudin 7)
- CLEC4A (C-type lectin domain family 4 member A)
- COLGALT2 (collagen beta(1-O)galactosyltransferase 2)
- CPS1 (carbamoyl-phosphate synthase 1)
- CPSF7 (cleavage and polyadenylation specific factor 7)
- DCK (deoxycytidine kinase)
- DDB2 (damage specific DNA binding protein 2)
- DPT (dermatopontin)
- DYRK2 (dual specificity tyrosine phosphorylation regulated kinase 2)
- ECH1 (enoyl-CoA hydratase 1)
- EIF3M (eukaryotic translation initiation factor 3 subunit M)
- EIF5B (eukaryotic translation initiation factor 5B)
- ERAL1 (Era like 12S mitochondrial rRNA chaperone 1)
- ESR1 (estrogen receptor 1)
- ETHE1 (ETHE1 persulfide dioxygenase)
- FAIM (Fas apoptotic inhibitory molecule)
- FAM120A (family with sequence similarity 120 member A)
- FLJ42627 (uncharacterized LOC645644)
- GABRP (gamma-aminobutyric acid type A receptor subunit pi)
- GADD45B (growth arrest and DNA damage inducible beta)
- GAS8-AS1 (GAS8 antisense RNA 1)
- GRN (granulin precursor)
- GRTP1 (growth hormone regulated TBC protein 1)
- GTF2H3 (general transcription factor IIH subunit 3)
- GUCY1B1 (guanylate cyclase 1 soluble subunit beta 1)
- GYS1 (glycogen synthase 1)
- HNRNPL (heterogeneous nuclear ribonucleoprotein L)
- JPT2 (Jupiter microtubule associated homolog 2)
- MVB12B (multivesicular body subunit 12B)
- NKAPD1 (NKAP domain containing 1)
- NPRL3 (NPR3 like, GATOR1 complex subunit)
- PAX4 (paired box 4)
- PLCE1 (phospholipase C epsilon 1)
- PMS2P5 (PMS1 homolog 2, mismatch repair system component pseudogene 5)
- PPP1CA (protein phosphatase 1 catalytic subunit alpha)
- PSMB8 (proteasome 20S subunit beta 8)
- RFX5 (regulatory factor X5)
- RHOV (ras homolog family member V)
- STIMATE (STIM activating enhancer)
- STUB1 (STIP1 homology and U-box containing protein 1)
- TLCD3A (TLC domain containing 3A)
- TMEM267 (transmembrane protein 267)
- TP53BP1 (tumor protein p53 binding protein 1)
- VWA7 (von Willebrand factor A domain containing 7)

Down-regulated or lower (47):
- NPR2 (natriuretic peptide receptor 2)
- SRCAP (Snf2 related CREBBP activator protein)
- DTX2 (deltex E3 ubiquitin ligase 2)
- LSM14A (LSM14A mRNA processing body assembly factor)
- RREB1 (ras responsive element binding protein 1)
- AFF1 (ALF transcription elongation factor 1)
- RASA1 (RAS p21 protein activator 1)
- HTR5A (5-hydroxytryptamine receptor 5A)
- CEP68 (centrosomal protein 68)
- SERPINB13 (serpin family B member 13)
- CD80 (CD80 molecule)
- HOXB8 (homeobox B8)
- ADAM17 (ADAM metallopeptidase domain 17)
- WASHC4 (WASH complex subunit 4)
- SOX11 (SRY-box transcription factor 11)
- REEP4 (receptor accessory protein 4)
- CAPG (capping actin protein, gelsolin like)
- TDRD3 (tudor domain containing 3)
- FASTKD5 (FASTK mitochondrial RNA regulator 5)
- RAD9A (RAD9 checkpoint clamp component A)
- CNTNAP2 (contactin associated protein 2)
- RPAIN (RPA interacting protein)
- ARHGAP12 (Rho GTPase activating protein 12)
- IMPG1 (interphotoreceptor matrix proteoglycan 1)
- IL1R1 (interleukin 1 receptor type 1)
- ADK (adenosine kinase)
- TJAP1 (tight junction associated protein 1)
- TGFBR2 (transforming growth factor beta receptor 2)
- RABEPK (Rab9 effector protein with kelch motifs)
- TCP10L (t-complex 10 like)
- RPA1 (replication protein A1)
- ATP5MJ (ATP synthase membrane subunit j)
- GPRASP3 (G protein-coupled receptor associated sorting protein family member 3)
- PPP1R14B (protein phosphatase 1 regulatory inhibitor subunit 14B)
- NPEPL1 (aminopeptidase like 1)
- AGPAT4 (1-acylglycerol-3-phosphate O-acyltransferase 4)
- ATP6V0E1 (ATPase H+ transporting V0 subunit e1)
- ENDOU (endonuclease, poly(U) specific)
- CACNA1I (calcium voltage-gated channel subunit alpha1 I)
- H2BC8 (H2B clustered histone 8)
- MPZL1 (myelin protein zero like 1)
- AGPAT3 (1-acylglycerol-3-phosphate O-acyltransferase 3)
- PPP2R5D (protein phosphatase 2 regulatory subunit B'delta)
- DPYSL3 (dihydropyrimidinase like 3)
- HSPH1 (heat shock protein family H (Hsp110) member 1)
- DDR2 (discoidin domain receptor tyrosine kinase 2)
- RUFY3 (RUN and FYVE domain containing 3)
